# CCDC92B

Organism: Homo sapiens
Source: CM4AI KOLF21J CRISPRi Gene Perturbation Atlas, Harmonizome

Up-regulated genes (266):
SLC36A2, FAM240A, C2orf78, ADAP1, TARM1, EFCAB9, PRRX1, GPR68, MUCL3, TRPM5, SMIM47, ELF4, TBX20, ABCA6, BLOC1S3, STRBP, KCNMB1, NKX2-4, MYBBP1A, GPRASP2, SLC5A2, SLC52A1, IGFBP7, CYP4A22, ATP8A2,
CALU, LILRA6, PTER, DIAPH1, GALR2, PANO1, SAMD5, FLI1, ATP13A4, CSNK1A1, GLCCI1, DUSP28, IRF8, CD164L2, LRRC55, LCN1, FAM117B, CAPN9, PPM1M, SOX7, AMN, ZACN, H3-7, OR2B6, SHROOM4,
GNRHR, MYOZ2, AVPR2, SCRT2, KIF19, AADACL3, CCDC33, SLC22A6, MUC1, CCDC158, CEP295NL, RSPH10B, AKAP10, PTCRA, TIE1, JAKMIP3, AWAT1, TNFRSF6B, MYO7B, ABHD8, ADAM20, CDK11A, MROH5, ST3GAL4, GDPGP1,
EEF1G, MAGED4, SRARP, VTCN1, AOC3, GSC2, SERINC5, DEFB108B, RARRES2, ZAR1, ZC3H11B, PCDHGA12, C19orf18, SUMO4, KRT28, THADA, C7, HES3, SLCO1B1, UPP2, CSNK2A3, FUT3, TMEM269, OR2A7, ADGRG1,
ZNF503, H3-5, PCDHA7, BTG2, IGLON5, IRF2BP1, MYCT1, NT5C1B, SLC25A41, RSPO1, ATP6V0A4, COL4A2, ABR, OLFML1, ASPG, DGCR8, FMO1, TNFSF4, CEACAM21, H4C12, NFKBIA, CLDN34, PNRC2, TMCC3, CHAD,
SMIM38, POTEI, AKAP3, MYMK, LRMDA, NMUR1, ZBED6, MEPE, SPHK1, PHYHIPL, ANKRD29, SLC39A4, WBP11, PRICKLE4, MKRN3, TIPE2, MYO19, MEAK7, CHRNB4, MACIR, LCP2, DUXB, TSPAN7, DNAAF11, MAGEL2,
SLC36A3, POU4F2, PCDH19, TNFSF15, SPEGNB, BAG5, PSIP1, FOXJ1, INKA1, TLN1, C1QTNF1, PCSK1, GFY, EPB41L4B, IRX4, AOAH, NANOS3, H2BW1, DHDH, CHMP7, SHC4, ZNF614, SLITRK1, TM2D1, TMEM151A,
CATSPER3, ZMYND15, CPA2, EZH2, TENT5C, GLRB, TUT4, MICA, EPN3, CHRND, HSP90B1, PRG3, UPK1B, TRAM1L1, CD38, ARHGAP36, HMG20B, DPRX, SERPINB3, ICAM4, HJV, RBM20, OR13A1, LY6S, TENT5D,
FRMD4B, CEMP1, PSORS1C1, CLDN23, ZNF766, C9, CTSF, TMEM121, MAMDC4, LGR6, OR51I2, SLC35C1, FBXO39, PTGER3, IDS, ARGFX, C17orf113, TMEM245, OR11A1, C3orf22, DEFB106B, EPCIP, CKM, HAMP, KIAA0930,
KCNK3, PMP22, PCDHGA11, SPATA24, VWCE, ZNF773, DOK7, SPHKAP, NOTCH2NLR, CLDN9, ZNRF1, LRRC43, CPAP, ARHGAP40, PDK2, LMNTD2, MISP, GTF2A1L, BTN1A1, F8A1, RGS22, CTHRC1, DR1, SLC25A48, GRAP2,
H2BC10, PNKD, EFNA1, TWIST2, LDHC, TAS1R1, CCDC198, TYMP, UROD, DOCK9, HIF3A, KIFC1, MEIG1, HAS1, RSPH4A, SFTA2
